Gene list: CRCGN016_MCF10A.TP53.M_24H:J09
Species: Homo sapiens
Database: Harmonizome dataset Carcinogenome Chemical Perturbation Carcinogenicity Signatures
Description: isopropyl-n-(3-chloro?phenyl)carbamate 10.98 um perturbation at 24 h in MCF10A.TP53.M (Carcinogenome)
Set type: small molecule perturbation
Association: gene-small molecule perturbation associations by differential expression of gene following small molecule perturbation
Measurement: gene expression by L1000 assay

Increased expression (57):
COMP, BMP4, CHEK1, CNPY3, RAP1GAP, CARMIL1, CNDP2, HBA1, LGALS8, ABHD4, ABCC5, OXCT1, HAPLN1, TRIM68, CADM1, PRKCQ, KRABD4, BBS1, CIAO3, TTC31, MFAP5, MCPH1, CBL, ZNHIT6, CPT1A,
NAP1L3, HBB, THOC1, SLC35F5, CASP2, SBNO1, KPTN, PTGER4, PHF8, CCNB1, SLC68A1, ADRB2, PPWD1, P2RY14, MRPS10, PIGK, RBM23, RFX4, FMOD, NAGPA, ADA, CPOX, RCBTB1, ANKRD55, MGAT4C,
MRPL16, HPS4, IL12RB2, MTF2, CDK20, BCR, CEP72

Decreased expression (48):
- BASP1 (brain abundant membrane attached signal protein 1)
- STUB1 (STIP1 homology and U-box containing protein 1)
- MSMO1 (methylsterol monooxygenase 1)
- TUBA4A (tubulin alpha 4a)
- PPP2R5E (protein phosphatase 2 regulatory subunit B'epsilon)
- KRT14 (keratin 14)
- TBCB (tubulin folding cofactor B)
- VDAC1 (voltage dependent anion channel 1)
- POLR2I (RNA polymerase II subunit I)
- SLC25A46 (solute carrier family 25 member 46)
- KIF14 (kinesin family member 14)
- YME1L1 (YME1 like 1 ATPase)
- ITFG1 (integrin alpha FG-GAP repeat containing 1)
- ITGAE (integrin subunit alpha E)
- NSDHL (NAD(P) dependent 3-beta-hydroxysteroid dehydrogenase NSDHL)
- TEX10 (testis expressed 10)
- MAP4K4 (mitogen-activated protein kinase kinase kinase kinase 4)
- THAP11 (THAP domain containing 11)
- TSPAN3 (tetraspanin 3)
- COX6B1 (cytochrome c oxidase subunit 6B1)
- BOLA2B (bolA family member 2B)
- TMEM147 (transmembrane protein 147)
- POLR3K (RNA polymerase III subunit K)
- SDHAF1 (succinate dehydrogenase complex assembly factor 1)
- IDI1 (isopentenyl-diphosphate delta isomerase 1)
- SGCB (sarcoglycan beta)
- CSNK1G3 (casein kinase 1 gamma 3)
- STXBP2 (syntaxin binding protein 2)
- SOAT2 (sterol O-acyltransferase 2)
- SLC16A6 (solute carrier family 16 member 6)
- ARPC1A (actin related protein 2/3 complex subunit 1A)
- SOWAHC (sosondowah ankyrin repeat domain family member C)
- ERC2 (ELKS/RAB6-interacting/CAST family member 2)
- CIAO2B (cytosolic iron-sulfur assembly component 2B)
- CAPN2 (calpain 2)
- TBC1D10B (TBC1 domain family member 10B)
- USF2 (upstream transcription factor 2, c-fos interacting)
- PIH1D1 (PIH1 domain containing 1)
- CDH15 (cadherin 15)
- LOC112694756 (uncharaterized LOC112694756)
- BCL7B (BAF chromatin remodeling complex subunit BCL7B)
- TP53BP2 (tumor protein p53 binding protein 2)
- RFXANK (regulatory factor X associated ankyrin containing protein)
- FIBP (FGF1 intracellular binding protein)
- P2RX5 (purinergic receptor P2X 5)
- ICAM3 (intercellular adhesion molecule 3)
- NT5DC2 (5'-nucleotidase domain containing 2)
- TNNT3 (troponin T3, fast skeletal type)
